Set: AD-02-XI19_0.01uM
Species: Homo sapiens
Database: Harmonizome dataset NIBR DRUG-seq U2OS MoA Box Gene Expression Profiles
Description: Dose=0.01uM, 1-[4-(Dimethylamino)phenyl]-3-(1,5-naphthyridin-4-yl)urea, Orexin 1 receptor antagonist targeting HCRT (Novartis, 9821207)
Link: https://pubchem.ncbi.nlm.nih.gov/compound/9821207
Set type: drug perturbation
Association: gene-drug perturbation associations by differential expression of gene following drug perturbation
Measurement: gene expression by RNA-seq

Increased expression (15):
- RPS16 (ribosomal protein S16)
- MYL12B (myosin light chain 12B)
- RNF181 (ring finger protein 181)
- IFI27L2 (interferon alpha inducible protein 27 like 2)
- MRPL52 (mitochondrial ribosomal protein L52)
- SF3B6 (splicing factor 3b subunit 6)
- TNNT1 (troponin T1, slow skeletal type)
- MUC2 (mucin 2, oligomeric mucus/gel-forming)
- CARD16 (caspase recruitment domain family member 16)
- MEGF11 (multiple EGF like domains 11)
- NDUFS8 (NADH:ubiquinone oxidoreductase core subunit S8)
- CDC20 (cell division cycle 20)
- DDTL (D-dopachrome tautomerase like)
- TYMS (thymidylate synthetase)
- ZNF90 (zinc finger protein 90)

Decreased expression (24):
PGRMC1, PIF1, COBL, ABTB1, FAAP100, RRAGA, RFXANK, STMN1, INPPL1, FAM111A, SDHAF3, MTHFD2L, AK1, MPDU1, PCYT2, EML3, PHAX, GPS2, PMVK, RSL24D1, TEDC1, HNRNPUL1, RNF167, SPTAN1
